Gene set: Wild-Type Vs Ets1 Follicular GSE83796 1
Species: Mus musculus
Database: Enrichr library RNAseq Automatic GEO Signatures Mouse
Study: GSE83796
Set type: genes differentially expressed between conditions of a GEO RNA-seq study

Up-regulated or higher (250):
Zcchc3, Gm15596, Gm8199, Crhbp, Clstn1, Tusc1, Slco5a1, Aqp1, Gm12099, Ncald, Nacc2, Gm6352, Gm7823, Rcn3, B3glct, Alcam, Pard3b, Map3k9, Gm13456, Tmem181b-ps, Jhy, Gm6916, Josd1-ps, S100a9, Rgl1,
Pkdcc, Rpl34-ps1, Dusp4, Larp7-ps, Ifi30, Gm5900, Rps2-ps10, RP23-9C19.1, Eif3s6-ps2, Carmil1, Nedd4, Hmga1b, Mpo, Prelid2, Msi1, Zfp365, Carmil3, Dnah6, Col6a4, Slc41a2, Dnaaf3, Greb1l, Phf11a, App, Arhgef16,
Igfn1, Eif3s6-ps4, RP23-179K7.3, Gm5869, Rasgrf2, Dynlt1b, Cntn2, Ngp, Rnps1-ps, Trio, Gm13841, Epn2, Ncoa4-ps, Rhobtb1, Adgre1, Epm2a, Gm4742, Sec24d, Gm6594, Actr3b, Nod2, Amd-ps3, Ndufa12-ps, Gm12901, Itgb2l,
Phyhip, Glo1, Asns, Gm15195, Gm8810, Gm14292, Gm15703, Prss41, Gm7224, Nrn1, Rps7-ps3, Adamtsl4, Enpp5, Rtp3, Ccr5, Obscn, Tubb2a, RP23-74O12.6, Eno1b, Gm10420, Gm3508, Cpd, Vcl, Ubash3b, Apobec1,
Cpne4, Gm15573, Lipc, Amigo2, Gm11977, Cacna1d, Tmem231, Klk1b22, Gm5398, RP23-74O12.8, Ccnd2, Mafk, Gbp2, Aldh2, Gm9200, Col20a1, Gm8210, Lgals3, Plscr1, Drc1, Gm3555, H4c18, Xlr, Smpd3, Gm20472,
Efna1, Mxra8, Slc36a4, Gm5874, Saxo6, GM13225, Cacna1s, Gm10709, Bend5, Ak8, BC002163, Shank1, Dock7, Gm11868, Hba-a2, Pde4c, Masp2, Gm7993, Dhrs3, Gm10036, Gbp2b, Clec4g, Rassf4, Gm5815, Tmeff1,
Zfp993, Prodh, Gm7809, Fam222a, Pole, Cemip2, Hbb-bs, Aldh3b1, Tmem18, TCTE3, Ms4a6d, Ifi204, Gm14165, Eml6, Gm6733, Cenps, Orm2, Gm5855, Dnah8, Cd276, Depp1, Slc4a8, Xkr6, Zfp605, Atp6v0c-ps2,
Gm5288, Pdzrn3, Enpp4, Obox8, Mgmt, Dmwd, Padi6, Zfp534, Gm18551, Gm5575, Cd209a, Ccnb1ip1, Zcwpw1, H2af-ps2, Etv5, Gm3375, Gm10167, Kcnb1, Havcr1, Dip2c, Tagap1, Inppl1, Rps3a3, Sox12, Gm4989,
Itgam, Ltf, Otud1, Tns4, Strc, Slc7a7, Moxd1, Gm8276, Ctse, Sh2b2, Gad1, Gm15459, Zan, H2-T11-ps, Gm8730, Tubb2b, Gm5828, Hdac1-ps, Plaat3, Rtraf-ps, Sycp1, Gdpd3, Gm9625, Wfdc17, Camp,
Nr3c2, Rab17, Chst7, Rplp0-ps1, Ccl22, Sned1, Rps3a2, Rpl3-ps1, Ptchd1, Myl1, Gm12345, Itln1, Apbb1, Cul9, Glo1-ps, Tsnaxip1, Ly6g, Rabgef1, Fcnb, Gm7125, Rogdi, Cacna2d2, Gm7889, Notch3, Stxbp1

Down-regulated or lower (248):
Prxl2a Synj2 Arhgap9 Ap1m2 Slc17a9 Map3k19 Rasgef1b Itih5 Gfod1 Sh2d2a Abcb1b Emid1 Dusp7 Apobec3 Crisp3 Chst10 Lmntd1 Rasgrp4 Lax1 Arl5c Vwa8 Ass1 Pip5k1b Fgf2 Zfp984
St14 Chpf Crat Rgs18 Mlh1 Rtn1 Lamb3 GM21967 Als2cl Hoxb3 Nek8 Mindy1 Slfn5 Sult2b1 Esd Lfng Asb2 Maml2 Maml3 Dctn5 Gm18782 Piwil2 Snrnp25 Fyn Ahr
Map7 Igsf23 Zfp125 Eno1 Rgs13 Erdr1x Pgpep1l Elk3 Klrk1 Traf4 Tns3 Tle1 Mid1 Tmem164 Abhd14b Rab37 Cd81 Impdh1 Cldn10 Trim36 Xylt1 Antxr2 Tub Rassf1 Lpar2
Apoe Abl2 Utrn Ppp1r3e Gm16867 Magi3 Guca1b Marcks Arhgap18 Mgst2 Tifa Muc3a Dtd2 Il9r Enc1 Txnrd1 E2f3 Mical3 Cacnb1 Cyp4f18 Dusp5 Scn8a Rnf144a Stx1a L1cam
Rnpep Tlr1 Rbpms Dzip1 Cd93 Galnt6 Ptpn22 Myo7a Fbxo24 Pde4d Rasal3 Smpd5 Coro7 Ccl3 Lnx2 Amz1 Thy1 Atp1b1 Rell1 Zfp939 Spns3 Crip1 Rhbdf1 Gimap4 Mst1
Gm12070 Kcng1 Rasa4 Spry2 Irf2bpl Tmc7 Ifi208 Tbxa2r Slc28a2b Ifi213 Stac2 Inka1 Slc2a3 Stt3b Slc6a19 St6galnac3 Gpr132 Sit1 Arrb2 Sec16b Zfp467 Prss12 Golm1 Ly6a Trps1
Hcst Nlrc4 Slc16a10 Bcl2l2 Vim Kbtbd11 Dennd4a Ddx25 Sfn Eya2 Fancm Mlec Lynx1 Chchd10 Entpd5 Ltk Gch1 Loxhd1 1700030K09Rik Colq Kctd12 Zmiz1 Gm7285 Slco4a1 Col27a1
Arhgef10 Whrn Extl1 Tcea3 Bcat2 Ptpn7 Ryr2 Itga6 Pear1 Ppil1 Ppp1r18 Rnase12 H4c17 Klk8 Adamdec1 Pglyrp2 Trp53i13 Ldlrad4 Mfsd6 Gm18752 Lpcat2 Hs3st3b1 Krabd3 Fsd2 Tsc22d1
Klra1 Ebi3 Nlrc3 Pik3r4 Tmem108 Plekhg3 Cd48 Slc37a2 Ncoa4 Hs3st1 Stat4 Pdzd2 Camk2b Plcg1 Tmem254 Ahnak Hopx Gna15 Gm13740 Rbm44 Abr Inf2 Il6ra Chst11 Fxyd5
Zyx Cdon Lrrc75a Pde2a Sema5a Traf1 Slc16a5 Qrfp AIM1 Zfp53 Rpl29 Rab6b Cers4 Hgsnat Gpr171 Abhd15 Gcm2 Slc4a3 Ttbk1 Ifi206 Oasl2 Psen2 Hsd11b1
